Set: orphenadrine-4359
Species: Homo sapiens
Database: Enrichr library Old CMAP
Set type: genes differentially expressed after treatment with a drug or compound
Resource: http://www.broadinstitute.org/cmap/

Up-regulated or higher (100):
- ABCC8 (ATP binding cassette subfamily C member 8)
- ACAP1 (ArfGAP with coiled-coil, ankyrin repeat and PH domains 1)
- APOC1 (apolipoprotein C1)
- ATP2B3 (ATPase plasma membrane Ca2+ transporting 3)
- ATP6V1G2 (ATPase H+ transporting V1 subunit G2)
- BCL2L10 (BCL2 like 10)
- BRF1 (BRF1 general transcription factor IIIB subunit)
- BST2 (bone marrow stromal cell antigen 2)
- CC2D1A (coiled-coil and C2 domain containing 1A)
- CCR1 (C-C motif chemokine receptor 1)
- CDH8 (cadherin 8)
- CEACAM1 (CEA cell adhesion molecule 1)
- CEACAM4 (CEA cell adhesion molecule 4)
- CLEC2D (C-type lectin domain family 2 member D)
- CLIC5 (CLIC family member 5)
- CTNS (cystinosin, lysosomal cystine transporter)
- CYP26B1 (cytochrome P450 family 26 subfamily B member 1)
- DPF3 (double PHD fingers 3)
- DRICH1 (aspartate rich 1)
- ECE1 (endothelin converting enzyme 1)
- ELN (elastin)
- EPAS1 (endothelial PAS domain protein 1)
- ERBB2 (erb-b2 receptor tyrosine kinase 2)
- ETV5 (ETS variant transcription factor 5)
- EXOC7 (exocyst complex component 7)
- EXOSC2 (exosome component 2)
- FBXL7 (F-box and leucine rich repeat protein 7)
- FCGR2C (Fc gamma receptor IIc (gene/pseudogene))
- FGF18 (fibroblast growth factor 18)
- FHL1 (four and a half LIM domains 1)
- FMO5 (flavin containing dimethylaniline monoxygenase 5)
- FOSL2 (FOS like 2, AP-1 transcription factor subunit)
- GNAT1 (G protein subunit alpha transducin 1)
- GPER1 (G protein-coupled estrogen receptor 1)
- GPR15 (G protein-coupled receptor 15)
- GRIP2 (glutamate receptor interacting protein 2)
- GRM7 (glutamate metabotropic receptor 7)
- H4C6 (H4 clustered histone 6)
- HEPH (hephaestin)
- HGD (homogentisate 1,2-dioxygenase)
- HHAT (hedgehog acyltransferase)
- IDS (iduronate 2-sulfatase)
- IFI27 (interferon alpha inducible protein 27)
- IFI6 (interferon alpha inducible protein 6)
- IFIT3 (interferon induced protein with tetratricopeptide repeats 3)
- KCNMB2 (potassium calcium-activated channel subfamily M regulatory beta subunit 2)
- LAT2 (linker for activation of T cells family member 2)
- LDHC (lactate dehydrogenase C)
- LOC100287008
- MAPK7 (mitogen-activated protein kinase 7)
- MAU2 (MAU2 sister chromatid cohesion factor)
- MELTF (melanotransferrin)
- MNMIP1 (manchette microtubule inner protein 1)
- MXD4 (MAX dimerization protein 4)
- MYL12A (myosin light chain 12A)
- MYL4 (myosin light chain 4)
- NFATC4 (nuclear factor of activated T cells 4)
- NR4A1 (nuclear receptor subfamily 4 group A member 1)
- NTM (neurotrimin)
- OBSCN (obscurin, cytoskeletal calmodulin and titin-interacting RhoGEF)
- PEG10 (paternally expressed 10)
- PHLDB1 (pleckstrin homology like domain family B member 1)
- PI4K2A (phosphatidylinositol 4-kinase type 2 alpha)
- PIK3IP1 (phosphoinositide-3-kinase interacting protein 1)
- PKNOX1 (PBX/knotted 1 homeobox 1)
- PLEKHF1 (pleckstrin homology and FYVE domain containing 1)
- PLP1 (proteolipid protein 1)
- PRB4 (proline rich protein BstNI subfamily 4)
- PSG6 (pregnancy specific beta-1-glycoprotein 6)
- PTCRA (pre T cell antigen receptor alpha)
- QKI (QKI, KH domain containing RNA binding)
- RELN (reelin)
- RGS12 (regulator of G protein signaling 12)
- RIMS3 (regulating synaptic membrane exocytosis 3)
- RMND5A (required for meiotic nuclear division 5 homolog A)
- SCAND2P (SCAN domain containing 2 pseudogene)
- SCUBE3 (signal peptide, CUB domain and EGF like domain containing 3)
- SEMA4F (ssemaphorin 4F)
- SEMA7A (semaphorin 7A (JohnMiltonHagen blood group))
- SERPINA6 (serpin family A member 6)
- SH2D3A (SH2 domain containing 3A)
- SLC14A1 (solute carrier family 14 member 1 (Kidd blood group))
- SLCO1C1 (solute carrier organic anion transporter family member 1C1)
- SMR3A (submaxillary gland androgen regulated protein 3A)
- SPEG (striated muscle enriched protein kinase)
- SSX3 (SSX family member 3)
- STAT2 (signal transducer and activator of transcription 2)
- SULT4A1 (sulfotransferase family 4A member 1)
- SWAP70 (switching B cell complex subunit SWAP70)
- TBKBP1 (TBK1 binding protein 1)
- TBX3 (T-box transcription factor 3)
- THRB (thyroid hormone receptor beta)
- TIAL1 (TIA1 cytotoxic granule associated RNA binding protein like 1)
- TNFAIP3 (TNF alpha induced protein 3)
- TRIM15 (tripartite motif containing 15)
- TRIM36 (tripartite motif containing 36)
- UTRN (utrophin)
- VCAN (versican)
- WNT1 (Wnt family member 1)
- ZNF205-AS1 (ZNF205 antisense RNA 1)

Down-regulated or lower (100):
ACTL8, AMT, ANKRD2, ANP32A-IT1, APLP1, ASIC1, B3GNT3, BAHCC1, C8orf44, CA5BP1, CAPN15, CCZ1B, CD82, CDH18, CFHR4, CGA, CIDEB, CINP, CLBA1, CLSTN2, CNTFR, COPZ2, CRYBB2P1, DAPP1, DHRS3,
DLK2, DNASE1L2, ELP6, ERCC2, ERN2, EXO5, FAM131A, FBRS, FBXO2, FBXW4P1, FKBP5, GADD45G, GALNT12, GUSBP3, H2AC15, H2BC14, HDAC7, HEY2, HIRA, IRF2BP1, ITM2C, KDM5C, KDM8, KLHL25, KLHL28,
KPTN, KREMEN2, LAMB2, LNPEP, LOC100272228, LOC150759, LOC157562, LOC285830, LZTS3, MAP9, MFHAS1, MRM3, NCALD, NIPAL2, PDE6B, PDE8B, POLL, POLM, PRF1, RBBP5, RND1, RNF126P1, ROBO3, SAYSD1, SCGB2A2,
SDC3, SLC67A1-AS, SLC9A1, TAOK1, TBC1D19, TBX19, TCP10L3, TM4SF5, TM6SF1, TMC5, TMEM209, TNRC6B, TOR4A, TPSG1, TRAPPC14, TRDMT1, TSNAXIP1, TTC33, TTLL1, TUBA3D, UBQLN4, USP27X, UTP20, VGF, ZNF34
